# SSR128129E

Organism: Homo sapiens
Source: Harmonizome dataset DeepCoverMOA Drug Mechanisms of Action
Set type: drug perturbation
Association: gene-small molecule associations by differential expression of gene following small molecule perturbation
Measurement: protein expression by mass spectrometry

High expression (100):
AZGP1 OLFM2 PECR ERICH5 CLTA ZNF714 FBXO44 NFU1 TIMM10 VIM ELOB ZNF580 UBQLN2 DNAH6 SPAG17 UQCRH RARG DUOX1 ARNT2 DOHH MLLT6 COL2A1 GK5 PEX19 TOPORS
BLOC1S2 RPS19BP1 CHCHD4 RBM41 MYL6 PLEKHG2 ZNF227 HHEX MRPL12 PROSER1 ZNF3 LTN1 DDTL ZBTB3 OIP5 YAP1 RPLP1 EPHB3 CIB1 SLC30A6 TIMM8A IGFBP6 CSTF2 HGH1 FANCF
ZNF114 SPC24 RPL31 LGALSL RITA1 KIF1B ZDHHC3 PEX7 SHPRH ADCY10 CCAR2 TENT5A CABLES1 GALNT14 H3C1 TTC17 RNF139 LSM5 FAM193A TRMT112 LRRC20 EID2 LYSMD1 ZNF711 ABRACL
UBQLN1 B2M CLIC3 EYS PLD6 CEP152 PIM1 DNAAF2 ID1 TFDP2 ZC3H12A DCTN2 HAUS7 RPL13 ATXN7L2 NOL3 MAP3K5 SLC4A3 DCTPP1 STIM1 NAA38 FAT2 PALM3 AGRN RAD54L

Low expression (100):
DNAAF9, GREB1, PRKAA2, FBXW8, LRRC28, ABTB1, KCTD21, MCOLN2, ABTB3, TSPAN3, BHLHE40, EIF4EBP2, FGB, OSGIN1, PRR36, ORMDL1, NRXN3, TUBAL3, RABAC1, CUX2, NDFIP1, ANKRD44, GALT, NEMP1, MFGE8,
COL14A1, CYBRD1, NIN, CKM, ZNF14, ABHD4, IGFN1, PRDM16, CETN1, SEC61A2, ATP6V0A1, SLC49A4, RNASE4, STMN2, H2AC18, CDKN1C, INHBA, GLRX, REPS2, LTBP1, PSIP1, MYH13, PLEKHG1, PKHD1, ABHD3,
NCKAP5L, SDHAF4, MIGA2, QTGAL, EEPD1, FBXW4, GALNT11, SGSM3, ZSWIM3, MT-CO1, VAMP4, PLGRKT, PHF1, CYBA, SARDH, SEL1L3, FAM171A1, TMUB1, SPPL2A, PCSK5, FUNDC1, USB1, AARS1, TRNP1, FSIP2,
TCEA3, FBXL3, KIAA1958, CRIP2, HGFAC, LRRC49, IGFBP5, ERMARD, GGT1, MPV17L2, AP1S3, FADS3, KMT2B, TMEM106C, TMEM106B, DCTN5, NBPF20, SPATA7, ATF3, STX5, LMCD1, SELENOW, C1QTNF3, GFOD1, DHRS4

Link: https://pubchem.ncbi.nlm.nih.gov/compound/68853159
